Organism: Homo sapiens
Source: Harmonizome dataset LINCS L1000 CMAP CRISPR Knockout Consensus Signatures
Set type: gene perturbation
Association: gene-gene associations by differential expression of gene A following perturbation of gene B
Measurement: gene expression by L1000 assay

Increased expression (250):
CASP10, PLK1, NUSAP1, PRR7, DNTT, S100A8, FABP7, ADI1, CRYBG1, CLDN8, SLC47A1, BBOX1, SPON1, TXNDC9, CDCA4, VAMP8, RAB25, SLC1A1, TACSTD2, MZB1, CETN2, HOXC6, COG2, YBX3, CCR2,
SLC3A1, CIAO3, RGS10, ZFP36L2, SDC1, BHLHE41, SLC15A2, NRGN, CD1E, DAZAP2, MUC4, KCTD12, LTA4H, FBP1, RAB11FIP1, FST, RFC2, CD9, VTCN1, POSTN, HLA-DRA, GNPTAB, ASF1B, SCN3A, ANKS1B,
TFDP1, RNF14, XPO7, SINHCAF, BPHL, SEPHS1, PUF60, ECI2, CD59, BIRC5, IMPA2, FXYD2, ARHGDIB, TPM4, GBA3, TRAM1, ACAT2, RAB4A, CCL18, ARL2BP, DCXR, SYNE3, PDK1, SH3YL1, DAPK1,
SC5D, IRX5, NDNF, CPVL, CRIP2, ASH2L, COPS7A, BPGM, RMND1, SMAGP, PLAAT4, NHERF1, PAK1, GNAO1, LGALS13, RBM3, CLEC11A, SET, VWA5A, NT5DC2, SIRT3, E2F2, AKR7A3, FASN, ATG5,
MMP12, LST1, NUDT21, H1-10, NFYB, CDC42, IFT57, CDH16, YWHAE, AKAP7, PSME1, PPP1CB, TAF9B, B3GNT2, CNOT8, YWHAZ, DHCR7, GTPBP8, SPA17, CD1B, HLA-DQA1, YIPF5, PLEKHF2, EAF2, SELENOT,
PSMC3, SUGCT, MDFIC, SLC25A5, NPR3, RDX, ARRB2, PLIN3, CRLF1, SFTPA2, AQP3, CDT1, CCNA2, OIP5, LSM2, SUMO3, SHMT1, CTSS, SRR, CHI3L1, HLA-DOB, LINC00623, PCSK1N, SRP72, RAB21,
TSPAN1, ALDH4A1, NPM3, AP1S1, SUB1, STOM, MREG, SOSTDC1, MSMO1, H2AZ2, SFTPB, PIMREG, DNASE2, TRMT5, SV2A, CTSK, ELF3, GNG7, ITGAE, DALRD3, SLC17A3, DHRS9, CD99, LPAR6, IL2RG,
POU2AF1, C1QBP, LGALS2, JUND, ITM2C, FDX1, THAP1, TARBP1, FTO, SORL1, KCNA3, DHCR24, EDEM1, CAPRIN1, MMP7, GLE1, TAGLN2, LSM3, DLST, RAC2, RIDA, NSDHL, FLI1, POLE3, PDZK1IP1,
IFI16, NFE2L2, FKBP5, GRAMD1C, SCN2A, RCAN1, SCNN1A, TNFRSF17, HMGB1, INSIG1, KRT15, ANXA6, RPS6KA1, EPCAM, ASRGL1, EIF3I, SCGB1A1, NUDT11, MNS1, GLUL, GALNT6, VAV3, GLUD2, TMEM231, PRDX3,
IER3IP1, SLC12A1, DDOST, NUDT4, ST6GAL1, HAUS4, IDH2, BLNK, RAB14, SLC5A6, CDK5R1, CCNC, PEX3, NME5, AMACR, FAR2, RAC3, COL10A1, F12, PLPPR1, TCEA1, LSM1, ENO2, CLEC10A, TMT1A

Decreased expression (250):
IFI27, S100P, ISG15, DNAJA3, MX1, IFI44L, STK10, LGALS3BP, STC2, IFI6, TENT5A, CD36, MAF, ROBO1, IFIT1, DLK1, G0S2, PDGFD, PHLDA1, CFB, MLPH, DST, TBX3, PDLIM5, COL15A1,
IFRD1, NID2, BASP1, HSPB8, RGS16, CHAC1, FABP4, NEFH, TTN, EPB41L3, THBS4, ADIRF, MX2, PDZD2, TFF3, RTN2, ASS1, MGLL, OGN, PLIN2, COL5A2, HMOX1, IRS2, CXCL10, XAF1,
ADGRG2, PLCB4, SERPINA1, ACSL1, DDIT3, RASSF2, SOX9, NFKBIE, OAS1, CHMP4A, ATP1A2, RET, IRF9, TWIST1, RGS5, TAC1, VWF, SNAI2, AZGP1, RSAD2, ZIC1, CDH5, PEG3, ANKRD27, IL6,
CXCL8, ZEB1, TRIO, RELN, JUNB, KLHL41, CKM, LAMB1, DDR2, PTCH1, TGFBI, HERC6, MIR22HG, SLC7A1, RHOBTB3, SPARCL1, PIEZO2, SEMA3C, CLU, DOCK9, OLFML2A, ITGAM, DYNLL1, GNG11, SLC2A1,
FMOD, PLS3, EGFL6, KLF5, IGFBP4, GABRE, FTH1, PFKFB3, COL16A1, AUTS2, DKK1, MYBPC1, UBR4, KCNJ2, HSPA1A, PCOLCE, MT1M, AKR1C2, ITIH5, NEAT1, ANK2, CAPN6, PHACTR2, CEACAM1, COCH,
KRT23, TNS3, ACKR3, MMP19, CD69, BIRC3, STXBP6, TCN1, IFIT3, EPHA2, SERPINB2, SMPX, TPCN1, TNFRSF10B, NIBAN1, IGF2BP3, VEGFA, ITM2A, ACADVL, LOXL2, ITPKB, BLTP1, SLCO4A1, WARS1, EGR1,
ATP8A1, IER5, TUBB2B, AGR2, INHBE, GDF15, FZD10, DAAM2, HSPA2, MTCL1, SCD5, WSB1, SHOX2, TRIB3, PDGFRL, SLC38A1, IL1R1, CST7, LRRC17, RRBP1, IGF2R, JMJD6, SH3BP4, CEP170, CPE,
FOXF1, MFAP4, PLK2, MBL2, MET, GRIA2, ACTA1, EPHB2, ADAMTS5, PCDH17, MARCKS, AOPEP, HSPG2, GTPBP2, SGCD, FGL1, LARP6, C5AR1, IL1RN, STMN2, SLC7A5, CD83, GADD45A, AKAP12, ARHGEF2,
ZCCHC8, ENO3, SNAP25, SFN, OAS3, ZNF532, MATN2, CCL20, SLC75A1, ISLR, ALDH3A1, COL14A1, PEG10, PDE10A, LDB3, FXYD1, CEBPB, DCHS1, PARP12, SAMSN1, ABCC1, ANKRD11, TESC, TNNC2, CRABP1,
ANXA3, AADAC, CHP1, TUBA4A, BEX1, TBC1D4, MBNL2, ABAT, PRRC2C, MTUS1, RGS1, ATF4, CTSA, LONP2, ZFPM2, STK39, SUPV3L1, ZEB2, C14orf132, CHGB, ATP9A, IFIT2, TAF1D, KEAP1, BEX3

Gene list: PML
promyelocytic leukemia. The protein encoded by this gene is a member of the tripartite motif (TRIM) family. The TRIM motif includes three zinc-binding domains, a RING, a B-box type 1 and a B-box type 2, and a coiled-coil region. This phosphoprotein localizes to nuclear bodies where it functions as a transcription factor and tumor suppressor. Its expression is cell-cycle related and it regulates the p53 response to oncogenic signals. The gene is often involved in the translocation with the retinoic acid receptor alpha gene associated with acute promyelocytic leukemia (APL). Extensive alternative splicing of this gene results in several variations of the protein's central and C-terminal regions; all variants encode the same N-terminus. Alternatively spliced transcript variants encoding different isoforms have been identified. [provided by RefSeq, Jul 2008] (NCBI Entrez Gene Database, 5371)
Link: https://ncbi.nlm.nih.gov/gene/5371
